Compound: molindone
Species: Homo sapiens
Database: DSigDB
Evidence: expression signature from Connectivity Map microarrays

Up in PC3 cells (5):
LOC100996724, LOC100996761, PDE4DIP, PICALM, RGL1
